Organism: Homo sapiens
Source: Harmonizome dataset Carcinogenome Chemical Perturbation Carcinogenicity Signatures
Set type: small molecule perturbation
Association: gene-small molecule perturbation associations by differential expression of gene following small molecule perturbation
Measurement: gene expression by L1000 assay

Increased expression (16):
PRR15L PPARG DNMT3A PHKA1 CIAO3 PACSIN3 MCM3 GPER1 CEBPD PIH1D1 GNAI1 ICAM1 HSPA1A NRN1 GSTZ1 TAC1

Decreased expression (19):
THAP11, CDC25B, PCNA, HMG20B, EGF, LDHD, MAP7, PLEKHJ1, FBXO7, GTPBP8, BLCAP, VDAC1, NT5DC2, PCK2, TLCD3A, HERPUD1, ATP6V1D, MNAT1, TXNDC9

Gene list: CRCGN013_HEPG2_24H:M02
isopropanol 21.2 um perturbation at 24 h in HEPG2 (Carcinogenome)
